Set: promazine-6028
Species: Homo sapiens
Database: Harmonizome dataset CMAP Signatures of Differentially Expressed Genes for Small Molecules
Set type: small molecule perturbation
Association: gene-small molecule associations by differential expression of gene following small molecule perturbation
Measurement: gene expression by microarray

Increased expression (98):
ABCB6, ACRV1, ADAM22, ADRA1A, AFDN-DT, ANAPC13, ARTN, ATF7, ATP2B4, ATXN2L, BCL6, BET1L, BMP8A, BRINP2, CAMKV, CBARP, CCDC198, CNOT2, COL4A2, CRHR2, CSGALNACT1, EFEMP2, EIF4EBP2, ELMO1, ENTPD1,
ETV5, EXOSC2, FAXDC2, FEZ1, GALR2, GFER, GSDME, GULP1, HERC2P3, HMGCS1, HOXA10, HOXA9, HYAL1, IGLL3P, IL16, INSIG1, KCNJ4, KLK13, LENEP, LPCAT4, LRCH4, MAFF, MAPK14, MAPK7, MEF2D,
MINDY2, MLLT10, MRPL41, MVD, MYO9B, NEAT1, NHLH2, NINJ2, NME5, NR2F1, NR6A1, NSUN6, NTN1, PIP5K1A, PML, PTPN11, PTPN21, PTPRM, PVR, PYY, RB1, RGS10, RNF126P1, RPL23AP32, RPS4Y1,
RUNX1, SAP30, SCD, SELL, SH2D3A, SLC1A7, SLC25A30, SLC28A1, SLC30A3, SLC43A3, SLC9A8, SNED1, SNX29P2, SPRY4, STATH, STC1, STMN3, TCF3, TJAP1, TRIM36, TYMP, URB1, ZER1

Decreased expression (97):
- ABCA12 (ATP binding cassette subfamily A member 12)
- ACAD10 (acyl-CoA dehydrogenase family member 10)
- ACBD4 (acyl-CoA binding domain containing 4)
- AFAP1 (actin filament associated protein 1)
- ARHGEF1 (Rho guanine nucleotide exchange factor 1)
- ATG10 (autophagy related 10)
- ATG16L1 (autophagy related 16 like 1)
- AXIN1 (axin 1)
- B4GALT2 (beta-1,4-galactosyltransferase 2)
- C1QTNF3 (C1q and TNF related 3)
- CD83 (CD83 molecule)
- CD8A (CD8 subunit alpha)
- CEACAM4 (CEA cell adhesion molecule 4)
- CEP97 (centrosomal protein 97)
- CHKB (choline kinase beta)
- CLDN17 (claudin 17)
- CNKSR1 (connector enhancer of kinase suppressor of Ras 1)
- CNR2 (cannabinoid receptor 2)
- CORT (cortistatin)
- CPB1 (carboxypeptidase B1)
- CRMP1 (collapsin response mediator protein 1)
- CTSF (cathepsin F)
- DCAF4 (DDB1 and CUL4 associated factor 4)
- DNAJC28 (DnaJ heat shock protein family (Hsp40) member C28)
- DNAL4 (dynein axonemal light chain 4)
- EHMT1 (euchromatic histone lysine methyltransferase 1)
- EVPL (envoplakin)
- FAM76A (family with sequence similarity 76 member A)
- FOXI1 (forkhead box I1)
- GPATCH2L (G-patch domain containing 2 like)
- GPATCH3 (G-patch domain containing 3)
- GPR157 (G protein-coupled receptor 157)
- HOXA4 (homeobox A4)
- HOXC5 (homeobox C5)
- IL22 (interleukin 22)
- JMJD4 (jumonji domain containing 4)
- KCNF1 (potassium voltage-gated channel modifier subfamily F member 1)
- KCNK12 (potassium two pore domain channel subfamily K member 12)
- KIAA0319L (KIAA0319 like)
- LOC100287590
- MAP3K20 (mitogen-activated protein kinase kinase kinase 20)
- MAP4K2 (mitogen-activated protein kinase kinase kinase kinase 2)
- MBOAT2 (membrane bound glycerophospholipid O-acyltransferase 2)
- MGC12488
- MSI1 (musashi RNA binding protein 1)
- NCS1 (neuronal calcium sensor 1)
- NDE1 (nudE neurodevelopment protein 1)
- NOD1 (nucleotide binding oligomerization domain containing 1)
- NOL10 (nucleolar protein 10)
- NOL12 (nucleolar protein 12)
- OAS3 (2'-5'-oligoadenylate synthetase 3)
- PACS1 (phosphofurin acidic cluster sorting protein 1)
- PARP16 (poly(ADP-ribose) polymerase family member 16)
- PIM1 (Pim-1 proto-oncogene, serine/threonine kinase)
- PLEC (plectin)
- PLEKHO2 (pleckstrin homology domain containing O2)
- POLL (DNA polymerase lambda)
- POMT2 (protein O-mannosyltransferase 2)
- PPP1R9A (protein phosphatase 1 regulatory subunit 9A)
- PRODH (proline dehydrogenase 1)
- PRR15L (proline rich 15 like)
- PTPRU (protein tyrosine phosphatase receptor type U)
- RAB3IL1 (RAB3A interacting protein like 1)
- RAD54L2 (RAD54 like 2)
- RFNG (RFNG O-fucosylpeptide 3-beta-N-acetylglucosaminyltransferase)
- RPS6KA4 (ribosomal protein S6 kinase A4)
- SCGB2A2 (secretoglobin family 2A member 2)
- SEMA6D (semaphorin 6D)
- SLC25A10 (solute carrier family 25 member 10)
- SLC25A21 (solute carrier family 25 member 21)
- SLC3A1 (solute carrier family 3 member 1)
- SLC66A1 (solute carrier family 66 member 1)
- SP140L (SP140 like nuclear body protein)
- SPSB1 (splA/ryanodine receptor domain and SOCS box containing 1)
- STAB2 (stabilin 2)
- STIM1 (stromal interaction molecule 1)
- STRA6 (signaling receptor and transporter of retinol STRA6)
- TARP (TCR gamma alternate reading frame protein)
- TCTN2 (tectonic family member 2)
- TRAF5 (TNF receptor associated factor 5)
- TRIM21 (tripartite motif containing 21)
- TRIM45 (tripartite motif containing 45)
- TRIM66 (tripartite motif containing 66)
- TRPM4 (transient receptor potential cation channel subfamily M member 4)
- UBQLN4 (ubiquilin 4)
- UNC119 (unc-119 lipid binding chaperone)
- USB1 (U6 snRNA biogenesis phosphodiesterase 1)
- VGF (VGF nerve growth factor inducible)
- VIPR1 (vasoactive intestinal peptide receptor 1)
- VPS33A (VPS33A core subunit of CORVET and HOPS complexes)
- WWC2 (WW and C2 domain containing 2)
- ZNF136 (zinc finger protein 136)
- ZNF282 (zinc finger protein 282)
- ZNF350 (zinc finger protein 350)
- ZNF37BP (zinc finger protein 37B, pseudogene)
- ZNF573 (zinc finger protein 573)
- ZNF696 (zinc finger protein 696)
